Organism: Homo sapiens
Source: BioGRID ORCS
Library: CRISPRn (Liu and Brown, 2019) (CRISPRn, knockout, Cas9)
Format: Pool, negative selection
Genes scored: 19256
Analysis: MaGeCK
Hit criterion: Score.3 (FDR) < 0.05
Study: Fei T (2019), PMID 31727847

Hits (281):
SNAPC2, HOXB13, MRPS34, DOLK, GATA2, LONP1, PCBP1, DNAJC11, USP17L15, VPS16, NOL11, MAT2A, RPL18, AFG2B, RPL11, CSNK2B, ACACA, POLR2C, UPF1, PSMB7, BANF1, HTRA2, RPS9, CSE1L, FOXA1,
CDC45, CCT7, NOP9, KTI12, DDB1, RACK1, GEMIN4, ZNHIT2, SSU72, PSMC5, DUX4, INCENP, WDR26, RPL13A, PSMA2, EIF4A1, DDX51, NOL10, DDX56, VPS25, GPN2, CDK4, HSPA9, ERCC2, BCS1L,
PSMG3, EIF3G, EIF6, DHX33, PMPCA, PUF60, PFN1, POLE, LAMTOR2, AR, WDR74, TARS2, PSMA7, PSMB6, HSPA5, U2AF2, ATRIP, USP17L29, SEC22B, SDHA, NCAPD2, MRPL12, GGPS1, AARS1, ATP5F1D,
SF3B3, EIF3H, USP17L21, NUBP1, ATP6V0C, NRBP1, TUBG1, PHB2, ECD, YWHAE, ATP5F1B, UBA2, USP17L19, POLR3H, RPS28, RTEL1, YRDC, NHP2, DHX37, MRPL34, MTOR, RUVBL2, EEF2, XRCC6, SAMD4B,
PSMD2, USP17L18, NDOR1, GAPDH, POP1, RRP12, RBM17, PRPF38A, IARS2, ROMO1, PRPF19, EIF2B1, RPAP1, CCND1, NPLOC4, MYC, EXOSC4, SRBD1, RPL37A, PHF5A, WDR3, USP17L28, GMPS, AP3D1, ABCB7,
RRS1, CHEK1, SNRNP200, DNAJC9, TSR2, RPL35A, HUWE1, TOMM40, HNRNPL, VPS18, IMP4, RPS5, TRMT112, H3C11, GOLGA6A, INPP5K, HGS, DHX30, TBL3, PRPF6, ELP6, YY1, VPS28, ISCA2, HSD17B10,
DNMT1, USP17L27, EARS2, NELFB, PRMT5, TONSL, PTPMT1, FAM86B1, RPL22L1, HAUS5, POLR2I, ATP1A1, RFC5, PTCD1, OGT, RPL27A, COPA, CLP1, ATP5PO, EXOC2, USP17L25, UBE2M, BOLA2, MRPS24, CNOT3,
CDK5RAP2, DNAJA3, H2AC19, PDCD7, FAM157A, INTS7, DDX23, NAA38, FUBP1, LETM1, DARS1, RAN, ZBTB17, MRPL10, MLST8, ZNF574, TUBA1B, H2BC26, UBA52, CLTC, SFPQ, WDR25, UBA6, TAF5L, EPRS1,
RAD51, SNRNP70, INTS3, RRM2, SLC7A6, EXOSC6, CSTF1, POLR2B, OXA1L, VARS1, LARS2, MOCS3, CDAN1, DOC2B, PMF1, CAD, DNA2, ATP6V1B2, NOC4L, MRPS11, SS18L2, BHLHA15, INTS9, TUBB, WDR12,
PDRG1, H2BC15, WDR5, GPKOW, COPS4, PIK3CD, SNAPC3, PSMB2, PDE12, HSCB, GTF3C5, CDC20, POLD2, TBCB, USP17L12, CDC5L, DDX46, TTI1, WDR24, GFM1, ESPL1, NCAPH2, WDR82, H3C13, NFS1,
LSG1, TTC27, GTF2H4, RPS15, SLC25A3, IMP3, RPL35, RTCB, SF3A3, DR1, ILF2, SRRT, H3C15, ALG1, NKAP, WDR62, ARPC4, TRNT1, DYNC1H1, FARSA, MASTL, OR2A42, VPS51, RPL23, KMT2D,
FOXD4L1, ZNF217, H2BC21, RPL23A, TUFM, EIF3B

Screen: Cell-essential genes in LNCaP
Cells: LNCaP (Prostate Cancer Cell Line)
Setup: Timecourse, 21 Days
Phenotype: cell proliferation
